Organism: Homo sapiens
Source: Enrichr library L1000 Kinase and GPCR Perturbations
Set type: genes differentially expressed after knockdown, knockout, mutation or overexpression of the named gene
Resource: https://clue.io/

Up-regulated or higher (300):
ABCA11P, ACHE, ADAMTS6, ADARB2, ANKMY1, AP4S1, ARHGAP1, ARMH3, ART1, ASCL2, ASMT, ATP2B3, AVPR1A, B3GAT1, BAG5, BMP8A, BOK, BPESC1, BPY2, BRSK2, BTNL2, C16orf95, C5AR2, CA7, CACNA1B,
CACNA1E, CAV3, CBR4, CCDC30, CCDC82, CCNT2, CDADC1, CDK13, CDYL, CEP104, CEP41, CHRNE, CNOT4, COQ7, CPLX2, CREBBP, CRIP1, CRYBB1, CRYGD, CSF2, CSH1, CSH2, CSHL1, CTAGE11P, CTNNA1,
CUL4A, DBF4B, DCAF8, DCTN1, DDB2, DDR1-DT, DHODH, DIAPH1, DNAH3, DNASE2B, DOC2A, DRC11, DRD3, DYNC1LI1, EFNA2, EFR3B, ENTPD2, ENTREP2, EPO, EPOR, ERC2-IT1, ESRRB, EXTL1, EXTL3, FBXL15,
FCN2, FGF18, FGF21, FLJ13224, FN3K, FRMPD1, FZD9, GABRG3, GADD45GIP1, GBX2, GJB4, GLP1R, GNAT2, GPR135, GPR4, GRAP, GRIN2D, GRM1, GRM4, GTF3C5, H2BC3, H3C8, HACL2, HCN2, HDGFL3,
HES2, HEXIM1, HIF3A, HLA-DOA, HOXA6, HOXB8, HOXB9, HPS6, HRH2, HS3ST3B1, HS6ST1, HTR1A, HTR4, HTRA2, HYDIN, ID2B, IKBKB, IL36R, INKA2, INPP1, INSRR, IP6K2, ITGB5, JPH3, KCNC1,
KCNJ5, KDM4A, KDM4C, KDM8, KIAA0087, KIAA1614, KIF25, KIF25-AS1, KIR2DS4, KIT, KLK15, KLRC4, KPNA6, KREMEN2, LAMA1, LARS2, LCAT, LHB, LINC00474, LINC01558, LINC01565, LOC100128640, LOC100130354, LOC100130741, LOC100131298,
LOC100508797, LOC79999, LPA, LPAL2, LRIT1, LRRC3, LRRC61, LUZP1, LZTS1, MAP2K5, MAP3K7, MAPK4, MAPKBP1, MAPRE3, MASP1, MASP2, MATN1, MC1R, MCM3AP, MGAT2, MINDY2, MOGAT2, MTMR8, MTSS2, MYCT1,
MYLK3, MYT1, N4BP3, NECTIN1, NENF, NEU2, NEUROG3, NIPAL3, NKIRAS2, NPHP1, NUDT7, OPRK1, OPRM1, OR2F1, OR2H1, OR3A1, OR3A2, OR7C1, P2RX2, PAIP2B, PAX8, PBRM1, PCDHA3, PCDHB8, PCDHGA1,
PCDHGA8, PCYT1B, PDIA2, PDK2, PDX1, PDXDC1, PFN1, PHAF1, PIAS4, PITPNA, PITX3, PKNOX1, PLA2R1, PML, PMS2P4, POFUT2, POLH, PPP1R37, PPP2CB, PRDM16, PRKN, PRPF38B, PTPN1, PTPN9, QRICH1,
RAP1GAP, RASGRP2, RBPJL, RCE1, REXO4, RFX1, RGR, RGS11, RGS9, RIMS1, RIMS2, RIN1, RNF126P1, RNF25, RPL13A, RPL37, RPS13, RPS6KB2, RRN3, RRN3P1, RUNX2, RXFP3, S100A6, SBSPON, SCIN,
SH3TC2, SIK2, SIX5, SLC12A4, SLC14A2, SLC49A3, SLC6A9, SLIT1, SMAD6, SMARCA5, SOX14, SOX4, SPAM1, SPAST, SPATA6L, SPN, STX7, TACR1, TAS2R7, TAS2R8, TBX1, TEX11, TEX261, THRA, TLL2,
TNR, TRIM46, TRPV5, TUB, UBE2D2, UBE2I, UBE2Z, USO1, USP22, VENTXP1, VIM, VPS33A, VWA7, VWA8, WNT1, WNT10B, WSCD2, YY1, ZBTB33, ZDHHC24, ZFP2, ZFR2, ZNF208, ZNF79, ZXDB

Down-regulated or lower (300):
RHBDD3, PI4KB, GPR157, GNPDA1, BMP2K, MS4A2, CHRD, PTPRH, CYP4F11, ISCA1, C1orf174, ONECUT1, GNA11, PADI4, RNFT2, RPS4X, ITFG2, TGFB1, BRD7P3, NSUN7, SLC22A14, YTHDC2, H4C1, KYAT1, PTGER3,
DNAJC4, RPS18, ADAM5, PAX3, MED15, STAM2, FGF22, FRAS1, IPO9, IL9, ACRV1, PTPN22, RPS10, MMP26, GATA2, PHEX, TPT1, IL5RA, CBLC, GPR45, MAST2, NAA11, ADAMTS8, PDK3, ZNF280B,
RPL13P5, OGG1, OR1E1, COA1, HR44, NOL10, AKAP4, ADCYAP1R1, DDX10, KLHDC4, CREBZF, FAM76A, CYB5R4, XPO4, RAB27A, IL21, EXOSC7, SLC4A1AP, POU2F1, ODR4, CYLC1, FERRY3, LOC400084, GSN-AS1, RPLP0,
EMILIN2, MAP4K1, CHRNA6, NKX6-1, RPS15A, KRT83, GRM6, DSCR4, PPARA, SP140, FSTL4, PCDHA2, PAQR5, RNF185, FAM106A, NOL12, H2BC13, POLDIP3, SLC12A3, TRMU, GOLGA2P5, LBR, IFNA17, AAAS, HNF1A,
GCM1, ZNF778, API5, ATG3, MC3R, SACK1E, TSPAN6, ZNF324, PSME2, MIOS, TRAP1, POLR2K, EPCIP, VPS39, NACA, SNX16, SPG21, SMAD9, APOL5, EEF1G, LINC01587, CUL5, PRDM5, FABP5, RRP8,
C14orf93, HSPBAP1, TIMM8A, FCGR1A, PPP1R12B, PGK2, SPIDR, OR12D3, SPACA1, HEXA, HOXD9, OSGIN2, B4GALT2, SMIM2, KCNE2, OCRL, HTR1D, PMF1, A4GNT, DIAPH3, CRYBA1, RAD23A, CTSF, PPIA, NOP14-AS1,
IL22, DNAJC28, VAPB, ATF7IP, RBM26, IL3, SEC22A, KLHL36, NFRKB, TEX13A, OR1G1, CSNK1G1, FAM193B, UIMC1, ERO1B, P2RY1, SLITRK2, RPL21, OR2J3, CYP2U1, OTOR, METTL16, ZNF221, BBS4, TAFAZZIN,
ARHGEF26, ELK4, MAP3K13, GPR137, EML3, NR2C1, SPATA1, CCDC28B, CCR4, CRYBG2, KRT84, MED6, RPL32, CAMK2G, FBXW10B, OR11A1, AZGP1P1, PHF1, AGFG1, GAPDH, SAA3P, MBD4, IFNA4, ZNF692, ARNT,
PCDHGA9, PREX2, LIN7B, MRPL12, SMC3, CRYGB, ADGRB2, TFIP11, TRAFD1, ADAM20, VPS50, PRDM13, AMOT, LDAH, SND1-IT1, CIAO1, F2RL3, THAP7, DTX2P1-UPK3BP1-PMS2P11, STAMBPL1, FLT3LG, CINP, RPL17, CCHCR1, ITGB1BP2,
IFNA7, OCLM, SP3P, TAS2R4, PPBPP2, GRIN2B, CYP19A1, SMUG1, FSHR, AZI2, CSPP1, ZHX3, IL26, USH2A, GGA2, RARB, RNF141, ERCC4, MOS, CDK2, RNF10, ABCC9, PYHIN1, CLSPN, TOM1,
CHAT, POGLUT1, SERGEF, EEF1A1, MIR9-1HG, PHF20L1, SNRNP200, LTA, CRHR2, XYLB, HEATR1, F2RL2, BMP3, TRGV5, FMO5, CRHR1, ZNF335, GIT2, TMPRSS15, DSCC1, SLC9A8, THOC5, GRTP1, HRH4, NPY2R,
UBXN1, RNASEL, ARHGAP28, DPY19L1P1, BCAN, RNF17, ZBTB48, RHEB, SRCAP, LYZL6, ROM1, FBXO7, MRPS12, IFT25, DNPEP, LGALS8, STK3, SPINT3, PMS2P3, RPL30, HMGXB4, ADH5, MAGEC2, KCNA2, ZNF507

Set: CLK2 knockdown 96h A375
